Gene list: Tofacitinib_NCI-H2030
Species: Homo sapiens
Database: Harmonizome dataset Tahoe Therapeutics Tahoe 100M Perturbation Atlas
Description: Tofacitinib perturbation in NCI-H2030 cell line (Tahoe Therapeutics)
Set type: drug perturbation
Association: gene-drug perturbation associations by differential expression of gene following drug perturbation
Measurement: gene expression by RNA-seq

Increased expression (100):
- PDE4D (phosphodiesterase 4D)
- MT2A (metallothionein 2A)
- PM20D1 (peptidase M20 domain containing 1)
- FTL (ferritin light chain)
- ROBO2 (roundabout guidance receptor 2)
- SMOC1 (SPARC related modular calcium binding 1)
- DOCK4 (dedicator of cytokinesis 4)
- GBE1 (1,4-alpha-glucan branching enzyme 1)
- PITPNC1 (phosphatidylinositol transfer protein cytoplasmic 1)
- NFAT5 (nuclear factor of activated T cells 5)
- ARHGAP26 (Rho GTPase activating protein 26)
- ZSWIM6 (zinc finger SWIM-type containing 6)
- SAMD4A (sterile alpha motif domain containing 4A)
- PHLDB2 (pleckstrin homology like domain family B member 2)
- EGFR (epidermal growth factor receptor)
- GAPDH (glyceraldehyde-3-phosphate dehydrogenase)
- ATXN1 (ataxin 1)
- HIVEP2 (HIVEP zinc finger 2)
- FMNL2 (formin like 2)
- POTEF (POTE ankyrin domain family member F)
- KYNU (kynureninase)
- IMMP2L (inner mitochondrial membrane peptidase subunit 2)
- FNDC3B (fibronectin type III domain containing 3B)
- PFN1 (profilin 1)
- THSD4 (thrombospondin type 1 domain containing 4)
- MAML3 (mastermind like transcriptional coactivator 3)
- VPS13B (vacuolar protein sorting 13 homolog B)
- BRD2 (bromodomain containing 2)
- EXT1 (exostosin glycosyltransferase 1)
- INTS6 (integrator complex subunit 6)
- CMIP (c-Maf inducing protein)
- SIPA1L1 (signal induced proliferation associated 1 like 1)
- PRELID2 (PRELI domain containing 2)
- KCNMA1 (potassium calcium-activated channel subfamily M alpha 1)
- TPM1 (tropomyosin 1)
- SHANK2 (SH3 and multiple ankyrin repeat domains 2)
- HSP90AA1 (heat shock protein 90 alpha family class A member 1)
- ARIH1 (ariadne RBR E3 ubiquitin protein ligase 1)
- AGAP1 (ArfGAP with GTPase domain, ankyrin repeat and PH domain 1)
- ZBTB20 (zinc finger and BTB domain containing 20)
- RAD51B (RAD51 paralog B)
- RCOR1 (REST corepressor 1)
- EPAS1 (endothelial PAS domain protein 1)
- PTPRM (protein tyrosine phosphatase receptor type M)
- HERC4 (HECT and RLD domain containing E3 ubiquitin protein ligase 4)
- KTN1 (kinectin 1)
- UTRN (utrophin)
- NBEAL1 (neurobeachin like 1)
- MYO1E (myosin IE)
- APLP2 (amyloid beta precursor like protein 2)
- DOCK5 (dedicator of cytokinesis 5)
- FAM107B (family with sequence similarity 107 member B)
- PCBP2 (poly(rC) binding protein 2)
- GLIS3 (GLIS family zinc finger 3)
- PLOD2 (procollagen-lysine,2-oxoglutarate 5-dioxygenase 2)
- BASP1 (brain abundant membrane attached signal protein 1)
- PTPRG (protein tyrosine phosphatase receptor type G)
- DST (dystonin)
- EHBP1 (EH domain binding protein 1)
- WWOX (WW domain containing oxidoreductase)
- NR4A2 (nuclear receptor subfamily 4 group A member 2)
- ZNF638 (zinc finger protein 638)
- NF1 (neurofibromin 1)
- LPP (LIM domain containing preferred translocation partner in lipoma)
- PTPRJ (protein tyrosine phosphatase receptor type J)
- MCL1 (MCL1 apoptosis regulator, BCL2 family member)
- VMP1 (vacuole membrane protein 1)
- SYNE2 (spectrin repeat containing nuclear envelope protein 2)
- TANC2 (tetratricopeptide repeat, ankyrin repeat and coiled-coil containing 2)
- DSCAM (DS cell adhesion molecule)
- MSN (moesin)
- SMAD2 (SMAD family member 2)
- GRB10 (growth factor receptor bound protein 10)
- USP34 (ubiquitin specific peptidase 34)
- CDK2AP2 (cyclin dependent kinase 2 associated protein 2)
- EXOC6B (exocyst complex component 6B)
- ATF6 (activating transcription factor 6)
- PRKD1 (protein kinase D1)
- COPA (coat protein complex I subunit alpha)
- PRKCA (protein kinase C alpha)
- VCL (vinculin)
- MBNL1 (muscleblind like splicing regulator 1)
- RAB7A (RAB7A, member RAS oncogene family)
- RRM2 (ribonucleotide reductase regulatory subunit M2)
- ZCCHC7 (zinc finger CCHC-type containing 7)
- NHS (NHS actin remodeling regulator)
- STC1 (stanniocalcin 1)
- NLK (nemo like kinase)
- NUMB (NUMB endocytic adaptor protein)
- PDE10A (phosphodiesterase 10A)
- ASAP1 (ArfGAP with SH3 domain, ankyrin repeat and PH domain 1)
- PPP6R3 (protein phosphatase 6 regulatory subunit 3)
- TEAD1 (TEA domain transcription factor 1)
- NEGR1 (neuronal growth regulator 1)
- FHIT (fragile histidine triad diadenosine triphosphatase)
- MGAT5 (alpha-1,6-mannosylglycoprotein 6-beta-N-acetylglucosaminyltransferase)
- NPAS2 (neuronal PAS domain protein 2)
- MAP7 (microtubule associated protein 7)
- ATP1B3 (ATPase Na+/K+ transporting subunit beta 3)
- SLC35F3 (solute carrier family 35 member F3)

Decreased expression (100):
TXNRD1 GRAMD1B VIM HSPA5 TFPI2 ERO1A RPL4 YWHAZ AKAP12 CXCL8 S100A6 RAD21 NPM1 CAVIN1 TM4SF1 APP HSP90B1 HDAC9 PTMA RPL23 DGKD NAMPT PAWR TPT1 AP2B1
WDR43 HSPA8 RTN4 USP3 YME1L1 PPP2R2A YWHAE HNRNPU CANX TMSB10 AHNAK RBM39 ANKRD28 ANXA2 RPL26 KDM3A HIF1A ADGRG6 ZNF292 MATR3 CYP1B1 CALM2 ETS1 SEMA3A RPS4Y1
OSMR KIF5B RPS6 ITGB1 CHN1 CFLAR RSL1D1 SF3B2 EEF1A1 CAPZA1 SYNCRIP TMEM123 YBX3 KPNB1 EIF3A MYL12B XRCC5 COXFA4L3 AGFG1 SPTBN1 LAMB1 TPD52 GOLT1B SLC2A3 TPM3
IST1 SLC7A11 SRGAP1 BRIX1 DYNC1H1 TPM4 CCT5 BMPR1B PRRC1 ABI1 HNRNPK NDFIP1 CYRIB TLK1 ADAM17 IER3 TCEA1 DARS1 BIRC2 THBS1 KIFC3 FOXN2 GNB1 PARK7 BABAM2
